Organism: Homo sapiens
Source: Harmonizome dataset Carcinogenome Chemical Perturbation Carcinogenicity Signatures
Set type: small molecule perturbation
Association: gene-small molecule perturbation associations by differential expression of gene following small molecule perturbation
Measurement: gene expression by L1000 assay

Increased expression (21):
CIAO3, CLPX, CARMIL1, TXNRD1, STK10, INPP4B, NOSIP, ABHD4, STIMATE, CXCL2, P4HTM, AXIN1, IDE, MYLK, EPN2, IKZF1, PLSCR1, ANO1, CEBPD, RAB21, PLA2G4A

Decreased expression (23):
CD320, GOLT1B, PLK1, SPAG4, ZDHHC6, PCNA, ITGAE, ZNF586, GNAS, PEG10, LDHD, SNX11, PRPF4, ACAA1, TLE1, PECR, FBXL12, HMGCS1, TES, MTA1, ID2, TNIP1, VAT1

Set: CRCGN014_HEPG2_24H:F14
(e)-n-(4-(2-(3-methyl-6-oxocyclohexa-2,4-dien-1-ylidene)hydrazinyl)phenyl)acetamide 21.54 um perturbation at 24 h in HEPG2 (Carcinogenome)
